Organism: Mus musculus
Source: Enrichr library Gene Perturbations from GEO
Set type: genes differentially expressed after knockdown, knockout, mutation or overexpression of the named gene
Resource: http://www.ncbi.nlm.nih.gov/geo/

Up-regulated or higher (299):
Bin1 Zkscan16 Or7a41 Mir130a Rnf144b Lyn Ankrd44 Klhl5 Eid3 Ccdc87 Dgkk Cdh4 Plekho1 Nckap1l Vmn2r51 Cited1 Ak3 Slc25a31 Vwa5a Gyg1 Mup6 Hlcs Pkia Megf11 Defa25
Mfsd6 Rfx2 Rsph9 Myo5b Nagpa Bend7 Gpcpd1 Prss8 D930020B18Rik Slc36a4 Samd9l Rspo1 Meig1 Ebf4 Gss Syce1 Arhgef9 Satb1 Pik3r3 Ca13 Acss1 Map3k5 Dap Abca3 Man1b1
Srr Ncan Celsr2 Sycp1 Ralgapa2 Arsk Rnf212 Mex3b 2900060B14Rik Naip5 Crat Pgap1 Plekhb2 Tmbim1 Selenop Trmt44 Smarca2 Slc26a8 Vax2 Slco4c1 Slc15a2 Hgsnat Tdrd5 Serpini1 Tbx20
Mbd1 Tex12 Plek2 Tbx15 Eno4 Camk2d Sntb1 Prex2 Crygd Cfap206 Slc19a3 Zfp248 Gm20939 Ghr Ptcd1 B3glct Or6c3b Arhgap18 Cdo1 Or4f54 Cntnap2 Mir135b Greb1l Dnajc6 Mir671
Ttc8 Pip5k1b Amdhd2 Or7g21 Tmem267 Plod1 Zcwpw1 Atg13 Ift122 Zfp287 Elmo1 Tenm3 Pdzrn3 Fsd1l Cyp2j6 Pls1 Pls3 Casp8 BC067074 Cpm Dpp4 Acad12 Slc30a4 Vsnl1 Kitl
Gm20809 Snx7 Clcn5 Ctsa Plch1 Tc2n Ggcx Sos2 Med12l Daglb Ddx25 Ccnjl Capsl Cda Spata22 Vps11 Fbxo47 Eno3 Zyg11a Ctsc Pros1 St3gal4 Colec12 Abcc4 Ica1
Tmem106a Cap2 Glud1 Hsdl2 Bche Grik3 Lrp2 Gphn Rhox4g Osbpl6 Xrra1 Lrrc41 Papss2 Zim1 Xk Grk5 Stoml1 Stard6 Epha4 Atg14 Vnn1 Aldh1l1 Ccn2 Popdc1 Npnt
Lrrc1 Pbk Gm20747 Gsdma Vmn2r43 Mkx Mr1 Calcrl Slc9a7 Adgra2 Unc5a Abcg1 Sgk3 Rimkla Pdgfc Spmap1 Arfgef1 Csrnp2 Zfyve16 Ripply3 Lxn Comtd1 Kyat3 Plscr2 Plxdc2
Ido2 Slc25a20 Samt1 Ankrd45 Ablim1 Stx2 Tmem229b Robo1 FUT10 Gm10409 Mgat5 Parm1 Sprr2i Oxct1 Or6d12 Ppil6 Dcaf5 Fgf10 Hpcal1 Cfap52 Slc44a3 Pla2g7 Nefh Gatm Lyrm1
Scg3 Aox3 Ttll7 Spic Cntln Gm7247 Haus4 Hivep2 Sh3rf2 Tvp23a Fkbp6 Galnt12 Zdhhc23 Vmn1r152 Pygb Lpcat2 Gulo Nfkb2 Stk39 Ocln Prkca Ccdc62 Mir145a Pdzd2 Ly6a
Prxl2a Glb1 Ifi203 Stk31 Entrep1 Rab30 Gpr161 Cybb Bhmt2 Adhfe1 Map1a Pramel50 Fam178b Alpl Cd68 Lurap1l Dab1 H2-Eb1 Baz2b Tbc1d24 Tesk1 Mir363 Cachd1 Ttc17 Gm5859
Slc35d1 Ccl27al Msh5 Bcl6 Ark2c Efhc1 Hmga2 Gdpd1 Eid1 Lrrc75a Sema6a Dmgdh Npas2 Plekhh1 Nme5 Slc16a4 Samd12 Vmn2r1 Enpp2 Sat2 Ptpn21 Slc35d2 Cacnb3 Cd109

Down-regulated or lower (301):
1700001L05Rik 1700048O20Rik 4933427D06Rik 8030474K03Rik A530040E14Rik Abhd14b Acat1 Acsl1 Acsl5 Acss2 Adnp2 AF357355 AI987944 Akna Aloxe3 Alyreffm9 Ano10 Aph1b Apoc1 Arhgap19 Arhgap28 Arhgef10 Arrdc4 Atp4a B4galnt4
Baiap2l1 BB287469 BC025920 BC147527 Bcap29 Bglap3 Blvrb Hpca Calca Calml4 Camkv Catsperz Ccnd2 Ccne1 Cdan1 Cdkn1c Cdkn3 Celf4 Cenpk Cenpm Cetn3 Cgn Ciart Cox6b2 Cpne9
Crip1 Crip2 Cry1 D630039A03Rik Dbp Ddx4 Ddx43 Dhcr24 Diaph3 Dmrtc2 Dpep1 E2f8 Eif1ad15 Eif1ad6 Eif1ad7 Eif5a2 Elavl3 Emc2 Emp1 Emp3 Enox2 Etv4 Exoc1 Fah Fahd1
Fam111a Fam185a Far1 Fh1 Fkbp7 Fxyd5 G6B Garnl3 Gcsh Ggct Gltp Glul Gm11810 Gm15085 Gm2027 Gm20831 Gm3892 Gm4832 Gm9079 Gna15 Golt1b Grm4 H1f6 H2-T22 H2ac1
Hddc2 Hes6 Hmg20a Hmgb3 Hmgcr Hook1 Hormad2 Hsd17b7 Hycc1 Ier3 Ifi30 Ifngr1 Ift57 Igsf21 Iho1 Il2rb Insig1 Ints6l Ivns1abp Izumo1 Kbtbd8 Kcnab3 Kcnj10 Kcnn3 Klf7
Klk1b24 Krt17 Lck Lclat1 Lefty1 Lefty2 Lhpp Ltv1 Lztfl1 M1ap Mamstr Maoa Mapk7 Marcks Meioc Mims2 Mir300 Mir377 Mir410 Mmachc Mns1 Msantd4 Msl3 Msmo1 Mss51
Muc17 Mylip Nabp1 Nek7 Nova1 Nphp3 Nrbp2 Nsmce1 Nuak2 Nudt12 Nudt14 Nxt2 Oat Odf2l Oga Ogt Id3 Or6c8 Padi3 Paip2b Paqr3 Pard6g Parp11 Pax6 Pcbd1
Pcbp3 Pclaf Pcsk4 Pcyt1b Pdk2 Pdk4 Pdp1 Pdxp Peg10 Phf11d Pimreg Piwil2 Pla2g2e Plac9 Platr8 Pnma5 Pnpo Ppm1k Ppwd1 Pramel19 Prkra Prps1 Prr19 Prss42 Psat1
Psmd10 Psors1c2 Pycr1 Qdpr Rasa3 Rasip1 Rassf2 Rbm44 Rec8 Recql Reep6 Rhox4d Rigi Ripk2 Rln3 Rnf17 Rnf6 Rps17 Rps6ka2 Rrp9 Rundc3b S100a10 S100a14 Selenos Semp2l2b
Serinc2 Sgce Sgk2 Siah1b Slc11a1 Slc16a10 Slc25a42 Slc26a2 Slc29a4 Slc6a15 Slc9b1 Snora33 Snord1b Snord68 Snord73b Snx32 Specc1 Speer4d Stard4 Swsap1 Sycp3 Syde1 Taf9b Tars3 Tatdn2
Tcaf2 Tcf15 Tcstv2c Tdpoz3 Tdpoz7 Terb2 Tes Tesmin Tex11 Tgfbr1 Tmed6 Tmem54 Tmod4 Tpst1 Trim12c Trim5 Trpc1 Tspan17 Tst Ttf2 Tuba3a Txnrd3 Ublcp1 Ubtd2 Ufm1
Ufsp2 Uhrf2 Uqcr10 Usp17la Usp17lb Usp17ld Usp25 Vmo1 Blm Wipi1 Xaf1 Ybx2 Zbtb32 Zfand1 Zfp280c Zfp358 Zfp39 Zfp72 Zfp759 Zfp775 Zfpm1 Zfyve21 Zhx1 Zik1 Zp3
Zscan4b

Gene list: Ogt KD mouse GSE39321 sample 1453
Study: GSE39321
